Gene set: CPC006 PL21 6H-cay10618-10.0
Species: Homo sapiens
Database: Enrichr library LINCS L1000 Chem Pert
Set type: genes differentially expressed after treatment with a drug or compound
Resource: https://clue.io/

Up-regulated or higher (100):
- AASS (aminoadipate-semialdehyde synthase)
- ABR (ABR activator of RhoGEF and GTPase)
- ACTG1 (actin gamma 1)
- ADA2 (adenosine deaminase 2)
- ADRB3 (adrenoceptor beta 3)
- AFP (alpha fetoprotein)
- AK2 (adenylate kinase 2)
- ALDH18A1 (aldehyde dehydrogenase 18 family member A1)
- ANGPT2 (angiopoietin 2)
- ANXA2P1 (annexin A2 pseudogene 1)
- ANXA2P2 (annexin A2 pseudogene 2)
- ARG2 (arginase 2)
- ATP2C1 (ATPase secretory pathway Ca2+ transporting 1)
- ATP6V0E1 (ATPase H+ transporting V0 subunit e1)
- BAHCC1 (BAH domain and coiled-coil containing 1)
- BAIAP3 (BAI1 associated protein 3)
- BIN1 (bridging integrator 1)
- C1orf116 (chromosome 1 open reading frame 116)
- CCL25 (C-C motif chemokine ligand 25)
- CCND2 (cyclin D2)
- CDC14B (cell division cycle 14B)
- CEP104 (centrosomal protein 104)
- CLPX (caseinolytic mitochondrial matrix peptidase chaperone subunit X)
- CLTA (clathrin light chain A)
- COPZ2 (coat protein complex I subunit zeta 2)
- CSN1S1 (casein alpha s1)
- CXCL3 (C-X-C motif chemokine ligand 3)
- CYTH1 (cytohesin 1)
- DHRS12 (dehydrogenase/reductase 12)
- DICER1 (dicer 1, ribonuclease III)
- DLGAP2 (DLG associated protein 2)
- DPT (dermatopontin)
- DRD1 (dopamine receptor D1)
- DSG2 (desmoglein 2)
- DYRK2 (dual specificity tyrosine phosphorylation regulated kinase 2)
- DYSF (dysferlin)
- EI24 (EI24 autophagy associated transmembrane protein)
- EIF1AX (eukaryotic translation initiation factor 1A X-linked)
- ELF5 (E74 like ETS transcription factor 5)
- EPB41L1 (erythrocyte membrane protein band 4.1 like 1)
- EPB41L2 (erythrocyte membrane protein band 4.1 like 2)
- FBXL12 (F-box and leucine rich repeat protein 12)
- FCGR2A (Fc gamma receptor IIa)
- FGFR3 (fibroblast growth factor receptor 3)
- FIP1L1 (factor interacting with PAPOLA and CPSF1)
- GABRB3 (gamma-aminobutyric acid type A receptor subunit beta3)
- GNL2 (G protein nucleolar 2)
- H2BC4 (H2B clustered histone 4)
- HIGD1B (HIG1 hypoxia inducible domain family member 1B)
- HNRNPA3 (heterogeneous nuclear ribonucleoprotein A3)
- HUS1 (HUS1 checkpoint clamp component)
- IFNA2 (interferon alpha 2)
- IL16 (interleukin 16)
- INKA2 (inka box actin regulator 2)
- IRS4 (insulin receptor substrate 4)
- ITGB3 (integrin subunit beta 3)
- JUN (Jun proto-oncogene, AP-1 transcription factor subunit)
- KIAA0753 (KIAA0753)
- KLHDC8A (kelch domain containing 8A)
- KLHL35 (kelch like family member 35)
- LUM (lumican)
- MELK (maternal embryonic leucine zipper kinase)
- MROH9 (maestro heat like repeat family member 9)
- MSRA (methionine sulfoxide reductase A)
- NOL7 (nucleolar protein 7)
- NPHP4 (nephrocystin 4)
- NPRL3 (NPR3 like, GATOR1 complex subunit)
- NR0B1 (nuclear receptor subfamily 0 group B member 1)
- NR0B2 (nuclear receptor subfamily 0 group B member 2)
- NRP2 (neuropilin 2)
- NUSAP1 (nucleolar and spindle associated protein 1)
- ODR4 (odr-4 GPCR localization factor homolog)
- OGFRL1 (opioid growth factor receptor like 1)
- P4HA2 (prolyl 4-hydroxylase subunit alpha 2)
- PKLR (pyruvate kinase L/R)
- PLSCR2 (phospholipid scramblase 2)
- PLSCR4 (phospholipid scramblase 4)
- PNP (purine nucleoside phosphorylase)
- POLR3F (RNA polymerase III subunit F)
- POP5 (POP5 ribonuclease P/MRP subunit)
- RAD50 (RAD50 double strand break repair protein)
- RASL12 (RAS like family 12)
- RFPL2 (ret finger protein like 2)
- RFX1 (regulatory factor X1)
- RGL2 (ral guanine nucleotide dissociation stimulator like 2)
- RPL31 (ribosomal protein L31)
- SHB (SH2 domain containing adaptor protein B)
- SLC29A1 (solute carrier family 29 member 1 (Augustine blood group))
- SMYD3 (SET and MYND domain containing 3)
- SOX11 (SRY-box transcription factor 11)
- SZRD1 (SUZ RNA binding domain containing 1)
- TAF1A (TATA-box binding protein associated factor, RNA polymerase I subunit A)
- TBC1D1 (TBC1 domain family member 1)
- TBKBP1 (TBK1 binding protein 1)
- TRIM13 (tripartite motif containing 13)
- UCP3 (uncoupling protein 3)
- USP22 (ubiquitin specific peptidase 22)
- VAPB (VAMP associated protein B and C)
- VIPAS39 (VPS33B interacting protein, apical-basolateral polarity regulator, spe-39 homolog)
- XPO7 (exportin 7)

Down-regulated or lower (68):
ACAA1, ACOT7, ACTL7A, ADA, ADGB, AHR, AKIRIN2-AS1, AKR1B1, ALDH3B1, ALPK3, ANG, ANK2, ATXN7L1, BCLAF1, BET1, BEX4, C2, C3AR1, CAMK2B, CARS2, CASP10, CCND3, CD320, CEP164, CIB2,
COG7, CYP1A2, DHTKD1, DOCK2, EDEM3, EDNRA, EGFR, EML3, FEV, FOXG1, GATA3, GNAT1, HCK, HELZ, HLA-DPA1, IGFBP3, IGKV1D-8, KCNS3, KPLCE, LHCGR, MALT1, MLN, MTA1, MTMR2, NCK2,
NOL3, NRAS, PAH, PIERCE1, PPP1R17, PRG4, PSMB10, PTK2, RGS10, RNPEPL1, RPS13, SCP2, SIGLEC7, SMARCC1, SUSD4, TGM1, UBE3C, UBR5
